Organism: Homo sapiens
Source: Enrichr library LINCS L1000 Chem Pert
Set type: genes differentially expressed after treatment with a drug or compound
Resource: https://clue.io/

Up-regulated or higher (115):
- ABR (ABR activator of RhoGEF and GTPase)
- ACADL (acyl-CoA dehydrogenase long chain)
- AKR1C2 (aldo-keto reductase family 1 member C2)
- AKR1C3 (aldo-keto reductase family 1 member C3)
- ALDH18A1 (aldehyde dehydrogenase 18 family member A1)
- ANKRA2 (ankyrin repeat family A member 2)
- APBB2 (amyloid beta precursor protein binding family B member 2)
- APEH (acylaminoacyl-peptide hydrolase)
- APOE (apolipoprotein E)
- ARHGAP28 (Rho GTPase activating protein 28)
- ARID1A (AT-rich interaction domain 1A)
- ARL4C (ARF like GTPase 4C)
- ATXN2L (ataxin 2 like)
- AURKA (aurora kinase A)
- BAX (BCL2 associated X, apoptosis regulator)
- BEST2 (bestrophin 2)
- BIRC2 (baculoviral IAP repeat containing 2)
- BNIP3 (BCL2 interacting protein 3)
- C11orf71 (chromosome 11 open reading frame 71)
- C5 (complement C5)
- CA12 (carbonic anhydrase 12)
- CA5BP1 (carbonic anhydrase 5B pseudogene 1)
- CACNA1D (calcium voltage-gated channel subunit alpha1 D)
- CALCRL (calcitonin receptor like receptor)
- CAPN10 (calpain 10)
- CAPZB (capping actin protein of muscle Z-line subunit beta)
- CCDC144A (coiled-coil domain containing 144A)
- CCL25 (C-C motif chemokine ligand 25)
- CCNA1 (cyclin A1)
- CCNA2 (cyclin A2)
- CD58 (CD58 molecule)
- CD93 (CD93 molecule)
- CDKL3 (cyclin dependent kinase like 3)
- CDS2 (CDP-diacylglycerol synthase 2)
- CENPC (centromere protein C)
- CEP68 (centrosomal protein 68)
- CFH (complement factor H)
- CLEC16A (C-type lectin domain containing 16A)
- CLU (clusterin)
- CNPPD1 (cyclin Pas1/PHO80 domain containing 1)
- COL18A1 (collagen type XVIII alpha 1 chain)
- COL1A1 (collagen type I alpha 1 chain)
- COPS7B (COP9 signalosome subunit 7B)
- COPS8 (COP9 signalosome subunit 8)
- CPNE6 (copine 6)
- CRH (corticotropin releasing hormone)
- CRISP1 (cysteine rich secretory protein 1)
- DAPK1 (death associated protein kinase 1)
- DBH (dopamine beta-hydroxylase)
- DCLK1 (doublecortin like kinase 1)
- DCUN1D4 (defective in cullin neddylation 1 domain containing 4)
- DDX42 (DEAD-box helicase 42)
- DDX52 (DExD-box helicase 52)
- DHRS12 (dehydrogenase/reductase 12)
- DICER1 (dicer 1, ribonuclease III)
- DMTN (dematin actin binding protein)
- DNAH3 (dynein axonemal heavy chain 3)
- DNMT3L (DNA methyltransferase 3 like)
- DPM2 (dolichyl-phosphate mannosyltransferase subunit 2, regulatory)
- DR1 (down-regulator of transcription 1)
- DSG2 (desmoglein 2)
- DST (dystonin)
- DUSP1 (dual specificity phosphatase 1)
- EDA2R (ectodysplasin A2 receptor)
- EDNRA (endothelin receptor type A)
- EML3 (EMAP like 3)
- ENSA (endosulfine alpha)
- EPHA3 (EPH receptor A3)
- ERBB3 (erb-b2 receptor tyrosine kinase 3)
- FGF8 (fibroblast growth factor 8)
- FOXC2 (forkhead box C2)
- GADD45A (growth arrest and DNA damage inducible alpha)
- GHR (growth hormone receptor)
- GNAI3 (G protein subunit alpha i3)
- GRK6 (G protein-coupled receptor kinase 6)
- GTF2H3 (general transcription factor IIH subunit 3)
- HNF4G (hepatocyte nuclear factor 4 gamma)
- HSP90B1 (heat shock protein 90 beta family member 1)
- HSPH1 (heat shock protein family H (Hsp110) member 1)
- IGHM (immunoglobulin heavy constant mu)
- KCNJ13 (potassium inwardly rectifying channel subfamily J member 13)
- KIAA0753 (KIAA0753)
- MELK (maternal embryonic leucine zipper kinase)
- MIA2 (MIA SH3 domain ER export factor 2)
- NOP14-AS1 (NOP14 antisense RNA 1)
- NOTCH1 (notch receptor 1)
- NPM1 (nucleophosmin 1)
- NRG1 (neuregulin 1)
- NRXN2 (neurexin 2)
- NSG2 (neuronal vesicle trafficking associated 2)
- PKLR (pyruvate kinase L/R)
- PLS1 (plastin 1)
- PLXNA1 (plexin A1)
- PLXNB1 (plexin B1)
- PPIG (peptidylprolyl isomerase G)
- PPP1R3D (protein phosphatase 1 regulatory subunit 3D)
- PTMA (prothymosin alpha)
- PTPRC (protein tyrosine phosphatase receptor type C)
- RFPL2 (ret finger protein like 2)
- RFX1 (regulatory factor X1)
- RIMS2 (regulating synaptic membrane exocytosis 2)
- SLC30A10 (solute carrier family 30 member 10)
- SMYD3 (SET and MYND domain containing 3)
- SPIDR (scaffold protein involved in DNA repair)
- SRPK3 (SRSF protein kinase 3)
- TEDC2 (tubulin epsilon and delta complex 2)
- VWA7 (von Willebrand factor A domain containing 7)
- ZNF586 (zinc finger protein 586)
- ZNF813 (zinc finger protein 813)
- ZNF816 (zinc finger protein 816)
- ZNF91 (zinc finger protein 91)
- ZWILCH (zwilch kinetochore protein)
- ZWINT (ZW10 interacting kinetochore protein)
- ZXDB (zinc finger X-linked duplicated B)
- ZXDC (ZXD family zinc finger C)

Down-regulated or lower (99):
GNPDA1 EIF5A ALDH3A1 CACNA1I B3GNT1 ARHGAP25 IFNA2 HLA-DMA TUBB6 GAL LIPA CISD1 BAZ2A CHD7 AMELY DSP CDC42EP2 ATP2B2 HFE ARID4B RAB3GAP1 IL16 BAHCC1 MNAT1 FZD1
ARAP2 CALY CLEC7A BBS10 METTL4 PDE4DIP RFX5 RAD9A NOSIP GPR161 FAM149B1 HRH3 NOX1 FGA NOC2L CLEC4M ERAP1 RGS10 EYA2 DIPK2B CLCNKB SMNDC1 LOC100170939 ASF1A TMCO1
FGFR2 LINC01565 ADD3 ELK4 HNRNPDL JMJD6 ARL2BP KCND3 DNAI2 KCNK5 PRR15L TAF6 IL12A NCK2 PCM1 AGK ACTR5 ATP9A CHD3 CRHR2 ZNF232 DNASE1L1 ASXL2 DMAC2L CCHCR1
ELP5 HBB DNAJC4 ZNF148 OXA1L USP14 KRT4 CD4 RPAP1 MYO1F NALF2 LSM14A ATP6V1D RAC2 IGF2BP2 DAXX CASP3 ARID5B CD3G ALDOC HLA-DRA ASMT NUSAP1 NPAS2

Set: CPC008 MCF7 6H-trichostatin a-10.0
